CPC012 HCC515 6H-wortmannin-10.0
Homo sapiens, Enrichr library LINCS L1000 Chem Pert

Set type: genes differentially expressed after treatment with a drug or compound
Resource: https://clue.io/

Up-regulated or higher (32):
AASS, ADK, ADRA1A, AMZ2, ANK1, ARHGAP12, C2orf68, CBLL1, CCL17, CFAP68, CFH, CTTN, CUL4B, DPM2, ELP4, FRS2, GUCY1B1, HNRNPH2, IL16, ITGA2B, KANSL1L, MPC2, NR3C1, PKP3, POLD4,
PTK2B, PWP1, RAB11FIP2, RRP1B, STK10, TRIM13, UTP25

Down-regulated or lower (44):
AICDA, AKR1C1, ALG6, ALOX5AP, ANGPTL2, APRT, ARSD, AURKA, BID, CANX, CD55, CD58, CDC14B, CDC40, CLCA2, DEPDC5, DTNB, ECPAS, EED, FPGS, GGCX, GZMK, IMPDH1, KIAA0319L, LRP10,
NRIP3, NRSN2, NRTN, RNF19A, RNMT, SH3BP5, SMYD3, ZNF783, ZNF787, ZNF79, ZNF813, ZNF821, ZNF83, ZNF862, ZNHIT2, ZNHIT3, ZNHIT6, ZSCAN12, ZSCAN16
